CEBPA KD MOUSE GSE55760 CREEDSID GENE 2883 UP
Mus musculus (genes given as human orthologs), ChEA3 benchmark signatures

Content: genes that go up after a single transcription factor is knocked out, knocked down or overexpressed (GEO study)

Genes (250):
ACLY, ACOT7, ACTN1, ADSS1, AGPS, ALAS1, ALDOA, ALOX5AP, ANXA2, ANXA3, ARHGDIB, ARID3A, ARL11, ARL6IP1, ARPC1B, ARPC2, ATG12, ATP5MC3, ATP6AP2, ATP6V0B, ATP6V0D1, ATP6V0E1, ATP6V1B2, ATP6V1E1, B4GALT6,
BOLA2, BRK1, C3, CALR, CAMP, CASP1, CD47, CD63, CD93, CEBPB, CEBPE, CHCHD10, CHORDC1, CLPTM1L, CMTM7, CNIH4, COA3, COPS9, COTL1, COX4I1, CPA3, CRELD2, CST3, CSTB, CTSB,
CTSG, CYBA, CYTIP, DGAT2, DMKN, DOK3, DRAM1, DSTN, DTNBP1, EIF4EBP1, ELANE, ELOVL5, EMB, ENO1, EPX, ERP29, ETFB, F10, F13A1, FAM107B, FCER1A, FCGR2B, FCGR3A, FDPS, FKBP11,
FLOT2, GABARAP, GAPDH, GAPT, GFI1, GGA2, GLRX, GNAI2, GPC1, GPX1, GRINA, GSTM1, H1-2, HDC, HIBADH, HIGD2A, HK3, HMGN2, HMGN3, HP, HSD11B1, HSP90B1, HVCN1, IDH1, IFNGR1,
IRAK3, ISCU, ITM2B, IVNS1ABP, KCNAB2, KLHL6, KRTCAP2, LAMP1, LAMTOR4, LBR, LCN2, LGALS1, LGALS3, LRRC8D, LTB4R, MAPK14, MAPKAPK2, MAPKAPK3, MCEE, MED21, METTL9, MFN2, MGST1, MGST2, MPO,
MRPL12, MRPL33, MRPL42, MRPS24, MRPS26, MS4A3, MSRB1, MT-CYB, MT-ND4, MT1A, MTAP, MYL10, MYO1F, NAPSA, NCF4, NEU1, NKG7, NMT1, NOMO1, NPM1, NR2F6, NRAS, NT5DC2, OSTC, OSTF1,
OSTM1, P4HB, PABPC4, PARL, PDIA3, PDIA4, PDLIM1, PGLYRP1, PGP, PHB2, PIGQ, PLAC8, PLOD3, PLPP5, PPIC, PPP2CB, PRDX5, PRG2, PRTN3, PSAP, PSTPIP1, PYCR2, PYGL, RAB27A, RAB31,
RAB32, RAC2, RGCC, RHOG, RNPEP, RPIA, RPL32, RPL35, RPL36AL, RPL39, RPS2, RPS27L, RPS29, RPS6KA1, RTN3, S100A11, S100A8, S100A9, SCAMP1, SCAMP2, SCAMP4, SDCBP, SDF2L1, SEC11A, SEC13,
SEC61G, SELENOS, SELL, SEM1, SEMA4A, SERP1, SGPP1, SIRPA, SIVA1, SKAP2, SLC68A1, SLC8B1, SLPI, SMN1, SNX18, SORL1, SORT1, SPCS3, SRGN, SSR2, SSR3, SSR4, STAB1, SUN2, SURF4,
TFRC, TGM2, THBS1, TIMM8B, TMBIM6, TMED10, TMED3, TMED9, TMEM216, TMEM248, TMEM38B, TMEM39A, TMEM50A, TMSB4X, TMX4, TNFAIP8, TRIOBP, TSPOAP1, TUBB6, UFC1, UQCR11, UQCRC1, VAT1, VIM, XBP1
